# TP53 DEPLETION HUMAN GSE26262 CREEDSID GENE 478 UP

Organism: Homo sapiens
Source: ChEA3 benchmark signatures
Content: genes that go up after a single transcription factor is knocked out, knocked down or overexpressed (GEO study)

Genes (340):
ABI1, ACSL5, ADGRL3, ADIRF, AGL, AGPAT1, AGR2, AKR1B1, AKR1B10, AKR1C1, AKR1C2, AKR1C3, AMMECR1, ANGPTL4, ANKRD10, ANKRD46, AP1S2, APOBEC3G, APOOL, ARHGEF3, ARID5B, ARL4C, ARRB1, ATP10D, ATP1B1,
ATP8A1, ATXN1, B4GALT5, BAG3, BAMBI, BBOF1, BBS1, BFSP1, BMP2, BMP4, BTBD3, CALCR, CAV1, CBLB, CBX7, CCDC68, CCDC92, CCRL2, CD164, CD96, CDH19, CDIPT, CDKN1A, CDKN1B, CEMIP,
CENPQ, CFHR1, CFP, CHRM3, CHSY1, CITED1, CLIC3, CMKLR1, CNIH3, CNOT6, COLGALT2, COX4I1, COX7A2L, CPNE3, CPOX, CRTAM, CSF1, CSGALNACT1, CST1, CST3, CST4, CTDSP1, CTSD, CYP1A1, CYP1B1,
CYP39A1, CYP51A1, DCTN3, DDIT4, DDR1, DHCR24, DHCR7, DMBT1, DNAJB9, DPM2, DPYSL2, DUSP5, EDNRB, EI24, EIF2AK1, ELL2, ELOVL6, ENDOD1, EREG, FADS2, FAM114A1, FAM13A, FAM222B, FAM89B, FDFT1,
FILIP1L, FLG, FLII, FLRT2, G0S2, G6PD, GABARAPL1, GABARAPL3, GABRB1, GALNT12, GATC, GBP1, GBP2, GDF15, GFPT2, GGCX, GNA12, GNB5, GPRC5C, GRAMD2B, GSN, H1-2, H2AC11, H2AC19, H2AC6,
H2BC10, H2BC12, H2BC12L, H2BC17, H2BC21, H2BC4, H2BC5, H2BC6, H2BC7, H2BC9, H3C10, HAS2, HMGA2, HMGCL, HMGCS1, HPGD, HSD17B7, HTR1F, HTR7, HTRA1, ICAM4, ID3, ID4, IDH1, IDI1,
IFI35, IGFBP7, IL1R1, IRX5, ITGA1, ITGA10, ITGA2, KDELR2, KHNYN, KIAA0319L, KLF11, KLHL4, KLRC1, KLRC3, LAIR2, LARP6, LDB2, LEPROT, LEPROTL1, LGR5, LIPG, LLGL2, LOX, LPIN1, LRP5,
LRRC2, LUM, LYZ, LZTFL1, MAGED1, MAN2A1, MAP1LC3B, MAP2K4, MAP3K8, MAP4K4, MARCKSL1, MATCAP2, MEF2A, MEF2C, MGAT4B, MIA2, MIA3, MIR22HG, MKNK2, MMUT, MOSPD2, MPV17, MSMO1, MTCL1, MXI1,
MYO18A, NAALAD2, NACC2, NBEA, NEAT1, NECTIN3, NEDD9, NINJ2, NKIRAS2, NOX5, NR4A2, NSMF, NT5C2, OGT, OPN3, OR7E14P, ORAI3, OSBPL9, OTUB2, PAK6, PBLD, PCBP1, PDE6D, PDF, PEG10,
PFKFB3, PFN2, PIEZO2, PIGV, PIK3C2B, PLA2G4A, PLAG1, PLAU, PLEKHA1, PLEKHB1, PLEKHB2, PLGLA, PLOD2, PMEPA1, PNRC1, PODXL, POLD4, POM121C, PPARGC1A, PPL, PPP1CB, PPP6C, PRNP, PROX1, PRR5L,
PRSS2, PTGES, PTGS2, PTPRE, PTPRK, PTPRM, PTPRR, PURA, RAB17, RAB4B, RAB5B, RBM23, RBM47, RBMS1, RC3H2, RESF1, RGCC, RHOBTB1, RNASE4, RNF128, RNF38, RNF44, RPL31, RRAD, RUBCN,
S100P, SACM1L, SCD, SDC4, SERINC5, SERPINB1, SERPINI1, SGMS1, SH3BGRL, SH3TC2, SLC17A5, SLC19A2, SLC22A3, SLC29A2, SLC38A2, SLC38A4, SLC5A3, SLCO4A1, SLCO4C1, SND1, SOBP, SOX4, SPINK4, SPOCK3, SPOP,
SQLE, TAF10, TBC1D3H, TBC1D8B, TBC1D9B, TCF4, TCN1, TFF1, TFF2, TFF3, TIMP3, TIMP4, TMBIM1, TMEM131, TMEM164, TMEM187, TMEM45A, TNFRSF11B, TNFSF15, TNS3, TOB1, TPD52L1, TRAM2, TRIB2, TSC1,
TSC22D3, TSPAN13, TSPAN8, TXNIP, ULBP2, VANGL1, VEGFC, VGLL4, VPS37B, WASF2, WBP1L, WFS1, YIPF1, ZBTB1, ZMIZ1
